Gene list: GSE201735_3_v_1_cdca7_human
Species: Homo sapiens
Database: Harmonizome dataset RummaGEO Gene Perturbation Signatures
Description: kyse180 cells native control cell line esophageal squamous carcinoma wt vs kyse180 cdca7exp cells cell line esophageal squamous carcinoma cdca7 overexpression (RummaGEO, )
Study: GSE201735
Link: https://rummageo.com/term-search?q=GSE201735
Set type: gene perturbation
Association: gene-gene perturbation associations by differential expression of genes across RNA-seq samples from NCBI GEO
Measurement: gene expression by RNA-seq

Increased expression (218):
ACBD3, ACBD7, ACSS2, ACTR1A, ADRB1, AIDA, AK3, AKAP14, AKT3, ANPEP, ARC, ARHGEF2, ARL15, B4GALNT3, B4GALT1, BCL10, BCR, BFAR, BICD1, BRD8, BTG2, C2CD2L, C9orf72, CACNA2D3, CCNG1,
CCNG2, CCNI, CDCA7, CDPF1, CENPQ, CEP57L1, CHORDC1, CISH, CLDN9, CNOT6, CNOT8, COLEC11, COPB2, CPNE1, CRTAP, CSNK1A1, CTDSP2, CXCL14, DCUN1D2, DENND6A, DR1, DUSP12, EDN1, EEF2, EIF2S2,
EIF4B, ESRP1, ETV5, FAM222B, FGF3, FOXK1, FXR1, GADD45B, GADD45G, GALNTL6, GATAD2B, GDNF, GGNBP2, GJB4, GKAP1, GNAI1, GOLPH3L, GRB7, GRID1, GRID2, GRPEL2, H2BC26, HSD17B7, HSDL1, HSF2,
HSPA13, IKZF5, IRF6, ITGA3, ITGB1, IVNS1ABP, KIF2C, KLF5, KLHL28, KRTDAP, LCK, LCORL, LIX1L, LMAN1, LONP1, LPCAT2, LRATD1, MAP3K7, MARCHF1, MARCHF10, MBIP, MCU, MEF2D, MEIS1, METAP1,
MEX3B, MICU1, MIMS2, MMP2, MMP9, MMRN2, MOGAT3, MORC3, MROH5, MSL2, NAB1, NDE1, NEK2, NFE2L1, NOA1, NR1D1, NSUN3, NUAK2, NUDT3, OXA1L, PAAF1, PABPC1, PADI1, PANK4, PAPOLG,
PARD3, PCIF1, PDIK1L, PER1, PFDN4, PHF20, PHTF2, PI4K2A, PIGT, PIK3CG, PIK3IP1, PLD2, PNRC2, POU2F2, PPIG, PPP1R3B, PPP1R3D, PRKAB2, PRODH, PRPF38B, PRRC1, QPCT, RAD21, RBM39, RBMS3,
RIMKLB, RNF19B, RNF39, ROBO2, RPN2, RSRC1, RUMY1, RUMY2, RUMY3, RUMY4, SDCBP, SEC14L1, SEMA7A, SERINC3, SERTAD2, SFSWAP, SINHCAF, SLC35F2, SLCO3A1, SMURF1, SNAPC3, SNRNP27, SOCS3, SPATS2, SRGAP2B,
SRSF4, STK17A, STK17B, STMN3, STX6, STXBP1, TGM4, THRA, TLE4, TMED7-TICAM2, TMEM81, TMF1, TNFAIP8, TRIB1, TRIM23, TRIM4, TSPYL6, TXNDC12, TXNIP, UBC, UBE2G1, UHRF2, UIMC1, UPF1, USP3,
VAV3, VCPIP1, WDR48, WDR87, WWTR1, YIPF5, YOD1, ZBTB18, ZBTB6, ZDHHC17, ZFP36, ZFP36L1, ZNF217, ZNF273, ZNF438, ZNF487, ZNF555, ZNF695

Decreased expression (121):
ACP2, ANGEL2, ANKRD20A1, AP3M2, AP5Z1, APBA2, BCDIN3D, BIVM-ERCC5, BRF1, C19orf12, CCDC8, CCR5AS, CFAP44, CGAS, CHRNA6, CHST10, CLCF1, CLEC18A, CLRN1, CROT, CSRP1, CTTN, CYB561D1, DCAF4, DDX28,
DDX42, DDX51, DERPC, DGCR8, DNAI3, DNAJB8, DNASE1L2, E2F3, ELAC1, EME2, EMILIN2, EOMES, ETNPPL, EXO5, FNDC1, FOXD4L3, FRMD8, GAREM2, GOLGA1, GOLGA8R, GPR19, GPR27, GSTO2, GTPBP8, HOXA11,
IQCE, JOSD1, KDM4B, LCMT2, LPAR1, LRRN2, LSP1, LTO1, LYPD8, MAB21L3, MAEA, MGST1, MPHOSPH8, MPPE1, NR2F1, NUP42, OFD1, OR10AD1, OR6C2, PDE6G, PLEKHG4, POU2AF1, PPIL2, PRKD2, PSEN2,
PSKH1, PYGO1, QRICH2, RAB6C, RBM4B, RIMBP2, RTP3, S100P, SDR42E1, SF1, SLC12A2, SLC35B4, SLC39A5, SLC45A4, SLC4A2, SLC9A8, STAC, STAMBPL1, STX18, SYK, SYT3, TCHHL1, TIGD5, TM4SF19, TMEM260,
TMEM38A, TMT1B, TNFSF13, TNIP3, TOR4A, TRIOBP, TRNT1, TRPV1, TSBP1, VAX1, VSIG10, ZC3H4, ZNF17, ZNF189, ZNF26, ZNF395, ZNF45, ZNF587B, ZNF629, ZNF780A, ZSWIM5
